MGS1041 Murine C2C12 myotube 3d diff DFO iron chelator v control GSE42299
Mus musculus, Enrichr library SysMyo Muscle Gene Sets

Study: GSE42299
Set type: genes differentially expressed in disease samples or models against controls
Resource: http://sys-myo.rhcloud.com/

Up-regulated or higher (146):
- Ackr3 (atypical chemokine receptor 3)
- Adamtsl4 (ADAMTS-like 4)
- Adgrl2 (adhesion G protein-coupled receptor L2)
- Ak4 (adenylate kinase 4)
- Alcam (activated leukocyte cell adhesion molecule)
- Aldh9a1 (aldehyde dehydrogenase 9, subfamily A1)
- Alkbh5 (alkB homolog 5, RNA demethylase)
- Ankrd37 (ankyrin repeat domain 37)
- Anxa2 (annexin A2)
- Anxa5 (annexin A5)
- Aqp1 (aquaporin 1)
- Bhlhe40 (basic helix-loop-helix family, member e40)
- Bnip3l (BCL2/adenovirus E1B interacting protein 3-like)
- Bsg (basigin)
- Btbd3 (BTB domain containing 3)
- Ca9 (carbonic anhydrase 9)
- Ccnf (cyclin F)
- Ccng2 (cyclin G2)
- Cd14 (CD14 antigen)
- Cd53 (CD53 antigen)
- Cd9 (CD9 antigen)
- Cyp51 (cytochrome P450, family 51)
- Ddah1 (dimethylarginine dimethylaminohydrolase 1)
- Ddit4 (DNA-damage-inducible transcript 4)
- Dubr (Dppa2 upstream binding RNA)
- Ecm1 (extracellular matrix protein 1)
- Efemp2 (epidermal growth factor-containing fibulin-like extracellular matrix protein 2)
- Egln1 (egl-9 family hypoxia-inducible factor 1)
- Egln3 (egl-9 family hypoxia-inducible factor 3)
- Eno2 (enolase 2, gamma neuronal)
- Ephx1 (epoxide hydrolase 1, microsomal)
- Ereg (epiregulin)
- Ero1a (endoplasmic reticulum oxidoreductase 1 alpha)
- Fam117b (family with sequence similarity 117, member B)
- Fam162a (family with sequence similarity 162, member A)
- Fdft1 (farnesyl diphosphate farnesyl transferase 1)
- Fn1 (fibronectin 1)
- Fndc3a (fibronectin type III domain containing 3A)
- Fosl1 (fos-like antigen 1)
- Frmd6 (FERM domain containing 6)
- Fxyd5 (FXYD domain-containing ion transport regulator 5)
- Galr2 (galanin receptor 2)
- Gbe1 (1,4-alpha-glucan branching enzyme 1)
- Gpr15lg (G protein coupled receptor 15 ligand)
- Gpr35 (G protein-coupled receptor 35)
- H4c9 (H4 clustered histone 9)
- Higd1a (HIG1 domain family, member 1A)
- Hilpda (hypoxia inducible lipid droplet associated)
- Hk1 (hexokinase 1)
- Hmgcs1 (3-hydroxy-3-methylglutaryl-Coenzyme A synthase 1)
- Hmox1 (heme oxygenase 1)
- Hpcal1 (hippocalcin-like 1)
- Id2 (inhibitor of DNA binding 2)
- Ier3 (immediate early response 3)
- Ifi202b (interferon activated gene 202B)
- Ifitm2 (interferon induced transmembrane protein 2)
- Ifrd1 (interferon-related developmental regulator 1)
- Igfbp7 (insulin-like growth factor binding protein 7)
- Il13ra1 (interleukin 13 receptor, alpha 1)
- Il13ra2 (interleukin 13 receptor, alpha 2)
- Insig2 (insulin induced gene 2)
- Iqgap1 (IQ motif containing GTPase activating protein 1)
- Itpk1 (inositol 1,3,4-triphosphate 5/6 kinase)
- Itprid2 (ITPR interacting domain containing 2)
- Junb (jun B proto-oncogene, AP-1 transcription factor subunit)
- Kctd11 (potassium channel tetramerisation domain containing 11)
- Kdelr3 (KDEL (Lys-Asp-Glu-Leu) endoplasmic reticulum protein retention receptor 3)
- Kdm3a (lysine (K)-specific demethylase 3A)
- Krt19 (keratin 19)
- LHFP
- Lox (lysyl oxidase)
- Lxn (latexin)
- Maff (Maf bZIP transcription factor F)
- Man1a (mannosidase 1, alpha)
- Mcub (mitochondrial calcium uniporter dominant negative beta subunit)
- Me2 (malic enzyme 2, NAD(+)-dependent, mitochondrial)
- Metrnl (meteorin, glial cell differentiation regulator-like)
- Mgarp (mitochondria localized glutamic acid rich protein)
- Mindy2 (MINDY lysine 48 deubiquitinase 2)
- Mmd (monocyte to macrophage differentiation-associated)
- Msmo1 (methylsterol monoxygenase 1)
- Mt1 (metallothionein 1)
- Mt2 (metallothionein 2)
- Mxi1 (MAX interactor 1, dimerization protein)
- Nampt (nicotinamide phosphoribosyltransferase)
- Ndrg1 (N-myc downstream regulated gene 1)
- Nedd9 (neural precursor cell expressed, developmentally down-regulated gene 9)
- Nid1 (nidogen 1)
- Nqo1 (NAD(P)H dehydrogenase, quinone 1)
- P4ha1 (procollagen-proline, 2-oxoglutarate 4-dioxygenase (proline 4-hydroxylase), alpha 1 polypeptide)
- P4ha2 (procollagen-proline, 2-oxoglutarate 4-dioxygenase (proline 4-hydroxylase), alpha II polypeptide)
- P4hb (prolyl 4-hydroxylase, beta polypeptide)
- Pafah1b3 (platelet-activating factor acetylhydrolase, isoform 1b, subunit 3)
- Papss1 (3'-phosphoadenosine 5'-phosphosulfate synthase 1)
- Pcolce2 (procollagen C-endopeptidase enhancer 2)
- Pdk1 (pyruvate dehydrogenase kinase, isoenzyme 1)
- Pfkl (phosphofructokinase, liver, B-type)
- Pfkp (phosphofructokinase, platelet)
- Pgd (phosphogluconate dehydrogenase)
- Pgm2 (phosphoglucomutase 2)
- Pgp (phosphoglycolate phosphatase)
- Pkm (pyruvate kinase, muscle)
- Plat (plasminogen activator, tissue)
- Plekha2 (pleckstrin homology domain containing A2)
- Plod1 (procollagen-lysine, 2-oxoglutarate 5-dioxygenase 1)
- Plod2 (procollagen lysine, 2-oxoglutarate 5-dioxygenase 2)
- Ppp1r3b (protein phosphatase 1, regulatory subunit 3B)
- Pgf (placental growth factor)
- Ptgr1 (prostaglandin reductase 1)
- Ptgs2 (prostaglandin-endoperoxide synthase 2)
- Rap2a (RAS related protein 2a)
- Rgcc (regulator of cell cycle)
- Rnf19a (ring finger protein 19A)
- Rps6ka4 (ribosomal protein S6 kinase A4)
- Rrbp1 (ribosome binding protein 1)
- Sav1 (salvador family WW domain containing 1)
- Serpinb7 (serine (or cysteine) peptidase inhibitor, clade B, member 7)
- Serpine1 (serine (or cysteine) peptidase inhibitor, clade E, member 1)
- Serpine2 (serine (or cysteine) peptidase inhibitor, clade E, member 2)
- Sertad1 (SERTA domain containing 1)
- Sgms2 (sphingomyelin synthase 2)
- Slc19a2 (solute carrier family 19 (thiamine transporter), member 2)
- Slc25a1 (solute carrier family 25 (mitochondrial carrier, citrate transporter), member 1)
- Slc2a1 (solute carrier family 2 (facilitated glucose transporter), member 1)
- Slc41a2 (solute carrier family 41, member 2)
- Snai1 (snail family zinc finger 1)
- Acat2 (acetyl-Coenzyme A acetyltransferase 2)
- Socs3 (suppressor of cytokine signaling 3)
- Sprr1a (small proline-rich protein 1A)
- Sqle (squalene epoxidase)
- Srxn1 (sulfiredoxin 1 homolog (S. cerevisiae))
- Stard4 (StAR related lipid transfer domain containing 4)
- Stk24 (serine/threonine kinase 24)
- Stmn4 (stathmin-like 4)
- Sulf1 (sulfatase 1)
- Tes (testin LIM domain protein)
- Timp3 (tissue inhibitor of metalloproteinase 3)
- Tlcd3a (TLC domain containing 3A)
- Tmem45a (transmembrane protein 45a)
- Tnc (tenascin C)
- Tnfsf9 (tumor necrosis factor (ligand) superfamily, member 9)
- Tshz1 (teashirt zinc finger family member 1)
- Tslp (thymic stromal lymphopoietin)
- Tusc3 (tumor suppressor candidate 3)
- Ugdh (UDP-glucose dehydrogenase)
- Vopp1 (vesicular, overexpressed in cancer, prosurvival protein 1)
